Set: CRCGN017_MCF10A.TP53.M_24H:N14
Species: Homo sapiens
Database: Harmonizome dataset Carcinogenome Chemical Perturbation Carcinogenicity Signatures
Description: phenacetin 32.81 um perturbation at 24 h in MCF10A.TP53.M (Carcinogenome)
Set type: small molecule perturbation
Association: gene-small molecule perturbation associations by differential expression of gene following small molecule perturbation
Measurement: gene expression by L1000 assay

Increased expression (30):
MEF2C, CCNA1, MAMLD1, PPARG, SPAG4, ABHD4, TBX2, AGL, DOK5, PYCR1, VAPB, MYF6, KHDC4, ALAS1, MYH8, MYOZ1, MYH3, MYOT, PTPRR, MYL11, FZD4, MYBPH, RASGRP3, TPM3, STARD8,
SLN, KCNK5, VIPR1, FADD, TNNI1

Decreased expression (9):
ADH5, PPIC, HSPA1A, OAT, MAPKAPK3, CD7, TSPAN5, PLA2G15, SQSTM1
